Gene list: PRKDC
Species: Homo sapiens
Database: Harmonizome dataset CM4AI KOLF21J CRISPRi Gene Perturbation Atlas
Description: protein kinase, DNA-activated, catalytic polypeptide. This gene encodes the catalytic subunit of the DNA-dependent protein kinase (DNA-PK). It functions with the Ku70/Ku80 heterodimer protein in DNA double strand break repair and recombination. The protein encoded is a member of the PI3/PI4-kinase family.[provided by RefSeq, Jul 2010] (NCBI Entrez Gene Database, 5591)
Set type: gene perturbation
Association: gene-gene perturbation associations by differential expression of gene A following perturbation of gene B
Measurement: gene expression by RNA-seq

Increased expression (270):
SLFN12L, ACSM1, C2CD4D, GYS2, TMEM156, KLK14, NGEF, DUSP9, GCKR, CLDN14, CFAP45, MYH15, SPINK1, RNASE4, PCDHB14, LY86, HCRT, FAM43A, CD48, POU3F4, GOLGA6L4, GGACT, DLX2, SPAAR, HIGD1B,
GALR2, DRC7, H4C2, SEZ6L, ALKAL1, MPIG6B, INSM1, DGLUCY, MISP, HNF4A, COL3A1, CX3CL1, TSGA13, RSPH6A, TAS2R10, IFT140, MS4A13, OR4D9, GJA3, LGALS9, HRH1, NR1H4, CARD18, IL22RA1, MYO16,
KHDC3L, OR2A42, GABRA4, SSTR4, MFAP5, WLS, GPR22, PTGER4, STK3, ADAMTSL2, BHLHE40, OR2AG1, TDRD9, GRIA2, CASP5, SLC25A41, SH2D7, CDKN2B, LMO1, PAX6, ASB10, ADH1A, RGPD3, BSX, SPMIP11,
DDC, UNC93A, HBG2, DUSP8, TMIGD1, SRGN, SPRR2F, MUSTN1, TMPRSS4, TBX10, SELP, CENPX, TMEM275, SPMIP7, SPDYE14, TBC1D3I, NOTCH2NLB, LOC124906010, OOSP4A, PEAK3, H2BC3, FLACC1, MSANTD5, ABCA9, MROH5,
GAST, FAM43B, TNFRSF14, CLDN2, TUBA3E, PRB3, OAS3, LIPJ, IZUMO4, FAM3D, OR8D4, ZNF575, BHLHA9, ZG16B, SOAT2, ASIC2, NOXA1, FRK, C7, CELA2A, EXOC3L1, SH3TC1, IAPP, KLHL35, TPPP,
MUC13, SUN3, FZD1, MYLK2, DMTN, HSF4, SERPIND1, C2CD4A, SLC40A1, SLC52A1, EFCC1, PLA2G2F, SNRNP40, MCCD1, PPEF1, LMAN1L, EPO, MYADML2, CARD6, LRRC25, DRD2, FNDC9, TNR, ALDH3B2, APOC2,
NOX1, CHURC1, LCN1, UGT2B15, SLC6A12, ZNRF4, RAD51AP2, ARHGAP20, CYP2D6, PSG1, LYZ, OR56A4, LCT, GP2, RETN, BPIFB3, GBX1, SLC8A3, WFDC13, TBC1D21, FBXL22, ZC2HC1B, EVI2A, RAB27B, DCST1,
CLEC2A, IRX1, GOLGA8H, FAM81B, SLC22A6, OR56A5, CYP4A22, SLC10A6, ITGAD, ZNF843, SLC36A3, DDX53, EIF4E1B, COL6A5, SLC17A2, TEKT1, CLCA4, SYTL4, ANKRD33, SNTN, PRR23A, TFDP1, TRPM5, CIB4, ARGFX,
C5orf46, IGF2BP1, ASCL5, P2RX2, TEX19, MBLAC1, RRH, KLHDC1, CEP295, RABL2A, AGTPBP1, PLCL2, ZFPM2, NLK, PTPN22, IGSF6, PLA2G7, EIF3CL, TRIL, H2BC10, NOX3, DDR2, SNRNP200, PTGIS, DGUOK,
PRDM10, PAFAH1B1, RERGL, PP2D1, SLC22A14, SLC50A1, PGM5, KRT7, NEIL2, BTG2, SPACA9, GRM6, FAM185A, ALDH1A1, UMAD1, CDH1, ENOX2, AKAP11, UBALD1, UTP18, ZSCAN26, MYL9, DHX58, TMEM37, TRANK1,
TM2D2, IQCH, SNX29, PEX3, FANCD2OS, STX3, R3HDM2, GALNT17, ARHGEF2, ARSK, GAS6, TUBGCP4, FOXJ3, NRTN, NDC80, VPS41, MDM2, ANKFN1, ACTG2, GAB3

Decreased expression (131):
SCN4A, USP35, ADPRH, BEST2, CBR3, PRKDC, HMGB1, KLHDC8B, RGL4, GIMAP4, YWHAZ, TNC, NEU3, ASB18, ATP8B4, EIF4G3, S100A2, COL15A1, CENPO, NPY, BTBD17, POU5F2, PDE7B, RCSD1, LRRC55,
LOC122526780, MISP3, COQ8A, BDKRB2, RASD2, OPLAH, FOXI3, TCF25, SERTAD4, DNMT3B, OVGP1, AKAP7, XPNPEP2, UPK3B, HCRTR1, FAM177A1, TP53RK, AGA-DT, NRBP2, TMEM74B, UBE2L3, ITPR2, MUC16, SFRP5, INSL3,
TCTN2, SPATA16, RBM24, SREK1, BHLHA15, FAM209A, GABRR2, MAN2B1, ACTR3C, ZPBP, HNRNPH3, DLEC1, IDE, TRAM1, SYT9, FRG1, TNIK, GLI2, ACOT6, GGT1, SAMD4B, ZNF316, SPDYA, UQCC6, CCZ1,
CMTM1, GORASP2, TEX22, DAB2IP, RPL15, CIAPIN1, DNAJC17, VSTM2B, SLC3A1, SNX22, CD24, TTC19, EIF2B3, KMT2A, NUP85, EPHB1, RPS13, ADGRB3, FUZ, TMEM65, SLIRP, ZSCAN23, TOP1, IER3IP1, SHF,
GEM, UBE4B, ZNF517, IFT57, ZNF486, CASP9, BTN2A2, GON7, ERCC1, CREBZF, PCBP2, CAMSAP1, DUSP6, EIF3B, TARBP2, ATP5PD, NOVA1, EAPP, SEMA4F, FIBCD1, PAPOLG, LAMB1, NCOA6, DDRGK1, FNDC7,
CHEK2, MPPE1, HORMAD2, AKAP3, STS, ZNF888
